CPC014 HCC515 6H-BRD-K91701654-10.0
Homo sapiens, Enrichr library LINCS L1000 Chem Pert

Set type: genes differentially expressed after treatment with a drug or compound
Resource: https://clue.io/

Up-regulated or higher (64):
- AMDHD2 (amidohydrolase domain containing 2)
- CREB1 (cAMP responsive element binding protein 1)
- PUS7L (pseudouridine synthase 7 like)
- MPP3 (MAGUK p55 scaffold protein 3)
- CRB1 (crumbs cell polarity complex component 1)
- OASL (2'-5'-oligoadenylate synthetase like)
- CPNE3 (copine 3)
- CRBN (cereblon)
- BMAL1 (basic helix-loop-helix ARNT like 1)
- DSP (desmoplakin)
- GATM (glycine amidinotransferase)
- KIF20A (kinesin family member 20A)
- BTBD7 (BTB domain containing 7)
- ZNF638 (zinc finger protein 638)
- CD3G (CD3 gamma subunit of T-cell receptor complex)
- TMEM267 (transmembrane protein 267)
- RFX5 (regulatory factor X5)
- AGL (amylo-alpha-1,6-glucosidase and 4-alpha-glucanotransferase)
- HADHA (hydroxyacyl-CoA dehydrogenase trifunctional multienzyme complex subunit alpha)
- MAP2K2 (mitogen-activated protein kinase kinase 2)
- CYP2E1 (cytochrome P450 family 2 subfamily E member 1)
- NMT1 (N-myristoyltransferase 1)
- IFNA2 (interferon alpha 2)
- TRAK2 (trafficking kinesin protein 2)
- XPNPEP1 (X-prolyl aminopeptidase 1)
- CORO1A (coronin 1A)
- BNC2 (basonuclin zinc finger protein 2)
- CD4 (CD4 molecule)
- CPA2 (carboxypeptidase A2)
- PELO (pelota mRNA surveillance and ribosome rescue factor)
- CACNA1G (calcium voltage-gated channel subunit alpha1 G)
- CD86 (CD86 molecule)
- DUSP7 (dual specificity phosphatase 7)
- ABCA1 (ATP binding cassette subfamily A member 1)
- ABAT (4-aminobutyrate aminotransferase)
- CAPZA2 (capping actin protein of muscle Z-line subunit alpha 2)
- B3GALT1 (beta-1,3-galactosyltransferase 1)
- CMPK1 (cytidine/uridine monophosphate kinase 1)
- B4GALT3 (beta-1,4-galactosyltransferase 3)
- RAB11FIP2 (RAB11 family interacting protein 2)
- CRELD2 (CRELD disulfide isomerase 2)
- CBR3 (carbonyl reductase 3)
- PKIG (cAMP-dependent protein kinase inhibitor gamma)
- COX7C (cytochrome c oxidase subunit 7C)
- ASIP (agouti signaling protein)
- GLRX (glutaredoxin)
- KDM4C (lysine demethylase 4C)
- EPS8L1 (EPS8 signaling adaptor L1)
- DAG1 (dystroglycan 1)
- BBS4 (Bardet-Biedl syndrome 4)
- CDC14B (cell division cycle 14B)
- PRPF4 (pre-mRNA splicing tri-snRNP complex factor PRPF4)
- CUL9 (cullin 9)
- DDX5 (DEAD-box helicase 5)
- G6PC2 (glucose-6-phosphatase catalytic subunit 2)
- GLO1 (glyoxalase I)
- ASL (argininosuccinate lyase)
- CLBA1 (clathrin binding box of aftiphilin containing 1)
- CD8A (CD8 subunit alpha)
- ACHE (acetylcholinesterase (Yt blood group))
- CNDP2 (carnosine dipeptidase 2)
- RRP1B (ribosomal RNA processing 1B)
- EPHA3 (EPH receptor A3)
- AKR1C3 (aldo-keto reductase family 1 member C3)

Down-regulated or lower (87):
TANC2, HSD17B12, DTX2, REEP4, CLDN7, KRT8P12, BMP3, PCMT1, SASH3, AP3S2, RPP38, ITIH4, RREB1, SLC2A6, GDF2, BBIP1, HLA-DRA, PWP1, EDNRA, SERPINA6, EIF5A, TM9SF1, TNPO2, ALOX5AP, ST8SIA3,
NDN, LILRB3, FOXC2, BHMT2, CLPP, CA4, ASAP3, ANK2, NIPSNAP1, CLEC7A, HBB, GATA3, PIP4K2A, HNRNPA3, PDGFRL, HDAC6, ALG12, ARHGAP33, ARHGAP32, ARHGEF18, ELP1, BMP2K, ELN, LHFPL6, JUN,
GP2, PRPF18, CTAGE11P, ADK, ATF5, DKK3, RITA1, CUL4B, CEP72, SUGCT, ITCH, RRN3, APIP, FAM149B1, CDK10, NRF1, CALHM2, CFAP68, PDIA6, TALDO1, IL22RA1, PSMG1, SYDE1, KDR, LINC01565,
IPO13, CPNE6, FXYD7, APOC1, LILRA5, NUDT2, NPEPL1, FPGS, TOR1A, EDDM3B, RPA1, CTTN
